# CLK2 knockdown 96h HEPG2

Organism: Homo sapiens
Source: Enrichr library L1000 Kinase and GPCR Perturbations
Set type: genes differentially expressed after knockdown, knockout, mutation or overexpression of the named gene
Resource: https://clue.io/

Up-regulated or higher (300):
MBTPS1, LOC157562, NPR2, ATXN8OS, NPHP1, OR10H3, LINC00652, DTNB, CDH8, BMP8B, DKFZP434A062, GPR161, ZKSCAN8, INO80D, RPL13, BNC1, MYCT1, PAXBP1, NEURL1, TAS2R7, RFX3, RPS15A, DDR1-DT, ZNF79, RPAP1,
OR5I1, OR7C1, OPRK1, CDKN2A-AS1, IFNA5, ZNF609, ANKRD26, NFATC4, MTOR, TNNI3K, MIR600HG, RPS18, ZNF263, RHOT1, C1orf35, ERICH1, PRPF31, VPS50, CNTLN, WNT2B, TAF1, AP3S2, CFAP74, KIR3DX1, CCDC40,
GUCY2F, LOC100130741, GNG13, KRTAP4-7, DCHS2, HCN4, INPP4A, IL22, SLC5A5, GFPT1, LOC441204, CHRND, EIF2B4, OTOF, SLC25A30, KRT37, SIRPB1, GML, RHO, TBX5, NKIRAS2, FAM182B, TNK1, RIC3, TAS2R4,
TPSG1, RPS3, ITPKC, PHLDB1, RPL9, ZNF343, MTNR1A, RPLP1, ULK2, COX10, ZFP2, BTN2A3P, TNR, IFNA6, MINDY2, EDRF1, LOC145678, KIAA1549L, ZNF235, BMP10, DELEC1, CCKAR, DRICH1, MGC4859, CRYBB2P1,
PHF24, UNC5C, DLGAP1, PAX8, SIGLEC7, CTC1, ASIP, PLA2G2E, KCNJ14, MAU2, ANKMY1, AFF2, PTCD2, QSER1, PAX4, GPR173, SNX6, TMEM143, VPS39, SPAM1, MC3R, KLHL35, TBX1, RGS12, KIF25,
PSG1, OR52A1, EXOC6B, IARS2, SCNN1G, AMELY, HOXA3, ASMTL-AS1, SH3BP2, LINS1, FASTKD4, OR1D2, SPN, IFNW1, ZFP30, KANSL3, HDAC5, RAX, DRC11, COPS2, ZNF614, CNTN5, NPAT, SETDB1, MKRN7P,
CDK20, ZNF324B, ADAM5, POU6F1, RPL5, SLC5A7, GABRQ, CEACAM3, PRY, RRN3P1, EGF, RECK, GLI1, LOC647070, CNOT4, F2RL3, FAM224A, YWHAH-AS1, UCP3, GART, SNRNP70, ZSWIM1, SYCE1L, KCNN1, MAGIX,
GSK3A, CLEC1A, HIF3A, CROCC, KIF17, SHBG, LINC00474, TRPM6, MIER2, ZNF74, ZNF473, RPL7A, KLHL29, CACNB1, GPR50, HESX1, IFNA21, CACTIN, RPS3A, RPL27, ST3GAL5, ARHGEF15, KATNBL1, URB1, NPVF,
ST20, RPL13A, DPY19L1P1, OR1A2, HINFP, H1-6, OR2S2, TSPY1, XCR1, ESR1, DFFA, BOK, KRT38, ZNF324, CDC27, RPS14, PLA2R1, DRD4, FFAR3, HOXB8, LOC441601, CEP83, COLEC10, NF1, ERN1,
REEP2, RFX1, ZNF322P1, QPCTL, PCDHB8, LOC100130331, PRKAR1B, CFAP43, DHX8, MIP, NUP88, MYOG, EFR3B, CDKL3, BCKDHA, KHNYN, EYA3, SCIN, CACNA1G, FBXO38, PLAC4, RPS10, GNL3LP1, SMAD5-AS1, P2RX6,
ZNF197, DRD5, GJA8, SLC14A2, RXRB, TRPV5, RPL18, OR7E24, ALX3, RPS12, SCAND2P, TAS2R8, EPS15L1, ZNF287, ITGA4, PARP11, NOS1, IL21, HCG9, CEP41, MED9, KCNC1, DNAH3, ASCL3, HCG4B,
CSF1, CCDC30, ZNF695, TRPC7, FICD, KCNC3, HYDIN, ADAM20, HOXA2, IFNA10, TMPRSS15, TPT1P8, VWA7, RBMS2, SMNDC1, LOC100131298, H6PD, ZNF460, HEYL, RORB, EIF3J, CROCCP3, EEF1A1, LINC03124, SH3PXD2A

Down-regulated or lower (300):
AANAT ABCA7 ABCB11 ACSL6 ACTL7B ADGRB1 ADGRF1 ADRA1A ADRA1B ADRA1D ADRB1 AGAP2 AKAP4 AKAP5 AMD1 AMH ANKRD36BP2 APC ARMC6 ARMC7 ASH1L ASTE1 ATF7IP ATP6V0E1 ATXN7L1
BICDL1 BRF1 BTBD7 C22orf46P CABP2 CADPS CALM1 CASR CBARP CCDC134 CCDC85B CCS CCT5 CCT8L2 CDH20 CDKL5 CGREF1 CHRNA4 CLCN2 CLCN4 CNDP2 CNR1 COA4 CPLX2 CPS1-IT1
CRX CRYBG2 CST8 CTNNA2 CYLC1 CYLC2 CYP3A43 DCAF1 DEFB126 DHFR DMTN DRG1 DRG2 DUS2 E2F1 EIF5B ELSPBP1 EPS15 ETV2 EXOC3 EXOSC2 FAM110D FAM215A FANCA FASLG
FBXO24 FCGR1A FGF12 FNDC8 FOXB1 FOXD2 FOXL1 GHR GIPR GLE1 GLP2R GLRX5 GPLD1 GPR135 GPR25 GRIA3 GRIK5 GUCA1B H2AC15 H2AC17 H2AC4 H2BC11 H2BC13 H2BC15 H3C1
H3C7 H4C1 H4C2 H4C7 HABP4 HHLA2 HIF1AN HLA-DMA HNF1A HNF4A HNMT HOXD12 HTR1D HTR3A HTR7P1 ICMT IGHV5-78 IRGC IZUMO4 KCNAB1 KCNH1 KCNJ10 KIR2DL1 KISS1 KLF12
KLHL1 KNL1 KRT8 KSR1 LBX1 LIMD1 LMAN2 LOC100287483 LOC1720 LOC440792 LOC57399 LPAR2 LTA MAP2K2 MAP2K7 MAP3K13 MAP7D3 MAPK1IP1L MAPK8IP1 MCPH1 MEPE METTL13 MGAT3 MIA2 MLL4
MLLT1 MLLT10 MNX1 MPL MRPS14 MRPS16 MRTFA MTNAP1 MTSS2 MYH13 MYH15 MYO15A MYO7A N4BP2L2-IT2 NACA2 NCAPH2 NDUFAF5 NDUFB7 NEU2 NFIX NIN NIPSNAP1 NOL9 NOP14-AS1 NPPB
NR6A1 NRDE2 NSL1 NUDT7 NUP188 NUP85 OARD1 OGG1 OMP OPN1SW OR2F2 OR7A17 OVOL1 OXCT2 P2RY1 PAICS PAQR5 PATZ1 PCNP PCYT1B PDC PDCD6 PES1 PEX13 PEX16
PGAM1 PGK2 PGP PHF7 PIGC PIK3C3 PMF1 POLR2J2 POLR2J4 POU3F4 PPIG PPP6R3 PPY2P PRCP PRDM8 PRKCA PRO2964 PRR13 PRR34 PSPN PTPA PYCR1 PYCR3 RAB3GAP2 RABIF
RAD23B RBBP4 RBBP9 RBP3 RDH11 RECQL5 RFXAP RIOX1 RPL14 RPL19 RPL21 RPL7 RPS6 RRP7A RRP8 RS1 S1PR2 SBNO1 SCP2 SEC14L3 SHARPIN SIGLEC8 SLC25A4 SLC26A1 SLC2A11
SLC2A4 SLC37A4 SMPD2 SNAPC4 SNRNP35 SNX29P2 SOX1 SPATA31C2 SQSTM1 SSR1 SSTR1 ST3GAL4 ST8SIA3 SUGP1 SUMO2 TAB1 TADA2A TBL1Y TEF TJP1 TMCO1 TMED10 TMEM156 TOMM22 TOP3A
TOP3B TRIM52 TRMT9B TRPM3 TSPAN2 TSPAN9 TSR3 TXNRD2 UBE3C UBQLN3 VCL WDTC1 WNT8B XYLB YIPF2 ZBTB14 ZMAT5 ZMYM5 ZNF254 ZNF280B ZNF440 ZNF471 ZNF493 ZNF506 ZNF696
